Organism: Mus musculus (genes given as human orthologs)
Source: Harmonizome dataset GEO Signatures of Differentially Expressed Genes for Transcription Factor Perturbations
Set type: transcription factor perturbation
Association: gene-transcription factor associations by differential expression of gene following perturbation of transcription factor
Measurement: gene expression by microarray

Increased expression (125):
- DPH2 (diphthamide biosynthesis 2)
- ZGLP1 (zinc finger GATA like protein 1)
- SERPINA1 (serpin family A member 1)
- BET1L (Bet1 golgi vesicular membrane trafficking protein like)
- PRCC (proline rich mitotic checkpoint control factor)
- GSTA3 (glutathione S-transferase alpha 3)
- DEPTOR (DEP domain containing MTOR interacting protein)
- OPRK1 (opioid receptor kappa 1)
- CHRNA3 (cholinergic receptor nicotinic alpha 3 subunit)
- SORD (sorbitol dehydrogenase)
- STAM2 (signal transducing adaptor molecule 2)
- FAM78B (family with sequence similarity 78 member B)
- TFPI (tissue factor pathway inhibitor)
- HAUS2 (HAUS augmin like complex subunit 2)
- GSTM1 (glutathione S-transferase mu 1)
- INTS1 (integrator complex subunit 1)
- BRD3 (bromodomain containing 3)
- TP53BP1 (tumor protein p53 binding protein 1)
- EEF2K (eukaryotic elongation factor 2 kinase)
- UGT2B28 (UDP glucuronosyltransferase family 2 member B28)
- AFG3L1P (AFG3 like matrix AAA peptidase subunit 1, pseudogene)
- HAPLN3 (hyaluronan and proteoglycan link protein 3)
- NCAM1 (neural cell adhesion molecule 1)
- DRD2 (dopamine receptor D2)
- SH3RF1 (SH3 domain containing ring finger 1)
- RALA (RAS like proto-oncogene A)
- SLC17A9 (solute carrier family 17 member 9)
- KIF17 (kinesin family member 17)
- FOXN2 (forkhead box N2)
- FTH1 (ferritin heavy chain 1)
- SRSF3 (serine and arginine rich splicing factor 3)
- DDC (dopa decarboxylase)
- LAD1 (ladinin 1)
- DISP2 (dispatched RND transporter family member 2)
- TMEM198B (transmembrane protein 198B (pseudogene))
- GSC2 (goosecoid homeobox 2)
- ADNP2 (ADNP homeobox 2)
- MLPH (melanophilin)
- CRPPA (CDP-L-ribitol pyrophosphorylase A)
- CCDC54 (coiled-coil domain containing 54)
- LOC100507656
- ENTPD7 (ectonucleoside triphosphate diphosphohydrolase 7)
- VPS4B (vacuolar protein sorting 4 homolog B)
- HTATIP2 (HIV-1 Tat interactive protein 2)
- KDELR2 (KDEL endoplasmic reticulum protein retention receptor 2)
- PRPS1L1 (phosphoribosyl pyrophosphate synthetase 1 like 1)
- ANKMY2 (ankyrin repeat and MYND domain containing 2)
- PHF24 (PHD finger protein 24)
- MMP19 (matrix metallopeptidase 19)
- SNX18 (sorting nexin 18)
- ADH7 (alcohol dehydrogenase 7 (class IV), mu or sigma polypeptide)
- RPAP1 (RNA polymerase II associated protein 1)
- RCAN2 (regulator of calcineurin 2)
- ZNF704 (zinc finger protein 704)
- UGT2B7 (UDP glucuronosyltransferase family 2 member B7)
- GSTM2 (glutathione S-transferase mu 2)
- NUPR2 (nuclear protein 2, transcriptional regulator)
- NCAPH (non-SMC condensin I complex subunit H)
- ACSM2A (acyl-CoA synthetase medium chain family member 2A)
- PVT1 (Pvt1 oncogene)
- PHACTR2 (phosphatase and actin regulator 2)
- JMJD7 (jumonji domain containing 7)
- PCDHB14 (protocadherin beta 14)
- ETV1 (ETS variant transcription factor 1)
- SLC7A14 (solute carrier family 7 member 14)
- TSPYL1 (TSPY like 1)
- SPINT2 (serine peptidase inhibitor, Kunitz type 2)
- UNCX (UNC homeobox)
- CAMSAP2 (calmodulin regulated spectrin associated protein family member 2)
- EPHX1 (epoxide hydrolase 1)
- UGT2B17 (UDP glucuronosyltransferase family 2 member B17)
- TSKU (tsukushi, small leucine rich proteoglycan)
- DLGAP2 (DLG associated protein 2)
- GFM2 (GTP dependent ribosome recycling factor mitochondrial GFM2)
- CYP7B1 (cytochrome P450 family 7 subfamily B member 1)
- CSTF1 (cleavage stimulation factor subunit 1)
- SMCO1 (single-pass membrane protein with coiled-coil domains 1)
- MYCBP2 (MYC binding protein 2)
- AOX1 (aldehyde oxidase 1)
- PPIP5K1 (diphosphoinositol pentakisphosphate kinase 1)
- PIGR (polymeric immunoglobulin receptor)
- ABCC3 (ATP binding cassette subfamily C member 3)
- RBM47 (RNA binding motif protein 47)
- BHLHA15 (basic helix-loop-helix family member a15)
- AACS (acetoacetyl-CoA synthetase)
- UGDH (UDP-glucose 6-dehydrogenase)
- SLC23A1 (solute carrier family 23 member 1)
- FBXL20 (F-box and leucine rich repeat protein 20)
- ANKRD11 (ankyrin repeat domain 11)
- ZNF638 (zinc finger protein 638)
- MED14 (mediator complex subunit 14)
- NOVA2 (NOVA alternative splicing regulator 2)
- RORC (RAR related orphan receptor C)
- CAT (catalase)
- ACVR1B (activin A receptor type 1B)
- STXBP1 (syntaxin binding protein 1)
- CBX5 (chromobox 5)
- PPARG (peroxisome proliferator activated receptor gamma)
- ERCC5 (ERCC excision repair 5, endonuclease)
- JAKMIP2 (janus kinase and microtubule interacting protein 2)
- TDRD3 (tudor domain containing 3)
- NETO2 (neuropilin and tolloid like 2)
- KREMEN1 (kringle containing transmembrane protein 1)
- UBE2O (ubiquitin conjugating enzyme E2 O)
- SNRNP40 (small nuclear ribonucleoprotein U5 subunit 40)
- PLEKHF2 (pleckstrin homology and FYVE domain containing 2)
- MTUS2 (microtubule associated scaffold protein 2)
- ZKSCAN5 (zinc finger with KRAB and SCAN domains 5)
- DCPH1 (damage control phosphatase 1)
- COXFA4L2 (cytochrome c oxidase hypoxia associated subunit FA4L2)
- GRB10 (growth factor receptor bound protein 10)
- FEM1A (fem-1 homolog A)
- HDHD3 (haloacid dehalogenase like hydrolase domain containing 3)
- PACSIN1 (protein kinase C and casein kinase substrate in neurons 1)
- SNX29 (sorting nexin 29)
- UGT1A1 (UDP glucuronosyltransferase family 1 member A1)
- UBXN11 (UBX domain protein 11)
- HNF4G (hepatocyte nuclear factor 4 gamma)
- BBS10 (Bardet-Biedl syndrome 10)
- IL4R (interleukin 4 receptor)
- VTCN1 (V-set domain containing T cell activation inhibitor 1)
- OR2AG2 (olfactory receptor family 2 subfamily AG member 2)
- RBBP4 (RB binding protein 4, chromatin remodeling factor)
- AP1S2 (adaptor related protein complex 1 subunit sigma 2)
- ZNF266 (zinc finger protein 266)

Decreased expression (123):
TSPAN33, MLLT3, SLC16A4, PCYT1B, MCM6, GTF2A1L, TTC34, RBM45, SERPINB5, CRISP1, NR4A3, MARK1, OSBPL3, PRM1, ACTRT2, HOXC5, ZCCHC18, WRNIP1, GDI1, PIAS4, RBM44, RAD51C, NUDT10, LAT2, IL7R,
FBXW10, P2RX3, CSF2RBP1, ICA1L, CPM, LOC646862, LRP2, TMEM87A, BATF2, KRTAP19-1, P2RX4, ALDH1A3, RAMP3, KCNQ4, GLRA1, JADE3, ACVR1, SRPK2, ATP2B2, RNF2, MEIS3, CERS6, CRHR2, NEUROD4, TBX21,
LY6G6C, SULT1E1, KCNE1, SPP2, ELOVL4, SLC12A8, CXCL17, RABIF, BCL2A1, TUB, RUNX2, PLPPR1, SOX4, PIP5KL1, FOXE3, ENTPD5, CELF3, PALLD, YIPF4, AKT1, HEATR6, SLC35E3, DYRK1A, TRIM59, TADA2A,
RANBP2, IDH1, CBFA2T2, HAGHL, S100A10, TBC1D13, RAB4A, VEZT, AXIN2, MYH14, ECRG4, TTR, NOX4, SLC52A2, MAGI3, RPP14, IVD, GGA1, COX10, NAP1L4, MLLT6, HNRNPAB, DYDC2, BRAF, MICAL1,
ORC4, LRRC26, SKP2, DNM3, UBC, RNF32, AFG2B, BPNT1, SEPTIN10, TM7SF2, KRT7, SPATA6, PDILT, RMDN3, FREY1, ANKRD17, DOLPP1, RSKR, SLC25A42, DCT, HLF, VPS18, MVD

Gene set: nfe2l2_18059474_liver_lof_mouse_gpl1261_gds3406
Study: GDS3406
Link: http://www.ncbi.nlm.nih.gov/geo/query/acc.cgi?acc=GDS3406
